Organism: Homo sapiens
Source: Enrichr library LINCS L1000 Chem Pert
Set type: genes differentially expressed after treatment with a drug or compound
Resource: https://clue.io/

Up-regulated or higher (22):
ACSF2, APOE, ARL8B, ARMC1, ASCC3, ATP1B1, BLK, C1QA, C1QB, CRAT, CTSS, DDX18, FEZ2, HSPG2, KCNQ2, NOTCH1, PRAMEF11, PSMB5, PTK2B, RAP1GAP, RFC5, SMC1A

Down-regulated or lower (24):
EML3, HHEX, NPRL2, FOXG1, TERF2IP, AMDHD2, FOXN1, ADRB3, AAGAB, HAUS7, DRAM1, IGHM, CREBBP, LPGAT1, ZNF586, APC2, ZNF862, EPB41L1, ATN1, CCL8, DDR1, EED, ZNF91, ATXN7L1

Gene set: CPC012 PC3 6H-bas 00535043-10.0
